Set: Canonical Non-Canonical Roles Variant GSE94013 1
Species: Homo sapiens
Database: Enrichr library RNAseq Automatic GEO Signatures Human
Study: GSE94013
Set type: genes differentially expressed between conditions of a GEO RNA-seq study

Up-regulated or higher (250):
ABHD17A AC006486.9 AC007192.4 AC127070.1 ACHE ADGRB1 ADGRL1 AJM1 ALOX15 ANTKMT ARL2-SNX15 ASCL2 B3GALT6 B4GALNT4 BASP1 BOLA2 BORCS7-ASMT BTBD2 C14orf39 C19orf48P C19orf81 C8orf82 CAMSAP3 CAPN15 CASKIN1
CASZ1 CBARP CCDC85A CCDC85B CCR10 CDK5R2 CDKN2A CEBPA CEBPB CEBPD CELSR2 CERS1 CFC1 CFD CHRM4 CHRNB2 CIMIP2A CKB CLDN3 CLDN4 CLEC11A CLSTN3 CNTFR COL6A1 COXFA4L2
CRABP2 CTC-260F20.3 CTD-2192J16.22 CTD-2545G14.7 CTD-3214H19.4 CTU1 CTXN1 DGKZ DISP3 DOT1L DPYSL5 DUSP1 DUSP8 DVL1 EFNA3 ENDOG EPPK1 EXOSC4 F8A3 FAM171A2 FAM89B FBRSL1 FBXL16 FNDC10 FSCN1
FZD9 GADD45G GGT1 GNRHR2P1 H1-10 H2AX HAGHL HCN2 HES4 HES7 HLA-B HLA-C HMGB1P5 HOPX HSPB1 IER5L IGFBP2 IRF2BP1 IRF2BPL IRS2 JAG2 JUN JUND KCNH2 KCP
KISS1R KLK2 KLK3 KLK4 KRT7 LAMA5 LARGE2 LINGO3 LMTK1 LPCAT1 LRP3 LRP5 LRRC24 LRRC26 LTBP3 LTO1 MACROH2A2 MAP3K10 MESP1 METRN MEX3D MGAT3 MIF MKNK2 MRPL41
MTND4P12 MXD3 MZT2A MZT2B NBEAL1 NBEAL2 NBL1 NCOR2 NDRG1 NDUFS7 NICOL1 NMB NOTCH3 NR2F6 NRARP NRXN2 NT5DC2 NUS1P1 NXPH4 OLFM2 PALM PCSK1N PDF PDZD4 PFKFB3
PFKFB4 PGP PHKG1 PIANP PIM3 PITX1 PKD1 PKD1P1 PLEC PLEKHH3 PLPP2 PLXNB2 PPP1R13L PPP1R14BP3 PPP1R35 PRICKLE4 PRKCD PRR7 PTPRS RAB4B-EGLN2 RBM14-RBM4 RCOR2 RGPD5 RHOB RNASEK-C17orf49
RP1-37E16.12 RP11-1035H13.3 RP11-104G3.7 RP11-108O10.8 RP11-119F19.4 RP11-435I10.4 RP11-574F21.3 RP11-762I7.5 RPL13 RPL36A-HNRNPH2 RPL9 RPRML RPS28 RPS9 RTN4RL2 SAC3D1 SACK1H SAPCD2 SBK1 SBNO2 SCRT1 SDC1 SDF2L1 SELENOO SEMA3F
SENP3-EIF4A1 SEZ6 SH2B2 SIVA1 SKI SLC16A3 SNX22 SOX12 SPATA2L SRP9P1 SRRM3 SSBP4 SV2A TGFBR3L THBS1 TIGD5 TLNRD1 TMEM121 TMEM132A TMEM151A TMEM160 TMEM238 TMPRSS2 TMUB1 TOR4A
TPGS1 TRAPPC5 TRIR TSPAN1 TTYH3 TUBB3 TYMP UBE2S UBE2SP2 UQCRFS1P1 VWA1 WNT7B ZBTB45P2 ZFPM1 ZNF316 ZNF358 ZNF444 ZNF467 ZNF503 ZNF579 ZNF580 ZNF672 ZNF771 ZNF787 ZNF865

Down-regulated or lower (250):
C5, VPS26A, SNX13, GUCY1A2, USP16, RPL9P8, ACADM, LARP7, UFL1, ETFRF1, ZNF681, ANKRD12, IFT74, APOOL, USO1, SVIP, POLR1F, SKAP2, LYRM2, PIGK, COPS2, HYCC2, CALM2, GOLIM4, MT-ATP8,
CD109, MGST1, MLLT10P1, SLC39A10, ACSL3, RBM25, LYRM7, RRP15, MSMO1, KIF21A, MAB21L3, WASHC4, NCOA4, TAPT1, MAP9, MT-ND6, AC012314.5, ACAT2, HYCC1, TRIQK, MTRNR2L11, MYSM1, ERG28, LYPLA1, HMGCS1,
RAD50, MPHOSPH10, MOSPD2, MRPL50, AC012314.3, UQCRB, MVK, DSTN, SHLD2, KTN1, MZT1, GNG12, RP11-777B9.5, AC012314.2, SPINK9, TBC1D15, ALG10B, THAP5, RP11-466H18.1, NOC3L, PCNP, MTRNR2L1, ALB, EIF1AX, INSIG1,
AC000041.8, CD302, SMC2, DPH6, EIF5B, PTBP3, AP000275.65, CENPQ, SC5D, SPCS2, STAG2, NUCKS1, ALDH6A1, PRKAA1, ELMOD2, TMEM135, SCIN, GOLT1B, MTRNR2L8, DNTTIP2, U2SURP, ANP32E, HMGN5, PNPLA8, SEC63,
ECT2, SCAMP1, BLTP3B, TWF1, ZNF33B, SSR1, ARID4A, TOP2B, OGFRL1, MT-ND4L, ATP5MK, SCG3, SMC3, MTRNR2L12, ZNF92, LYSMD3, CADM2, SUB1, NDUFA5, ETAA1, KRR1, AC107983.4, RRM2B, LIN7A, SEC62,
PMS2P6, MCMDC2, CYP51A1, ABCE1, FDFT1, LIPA, FADS2, NUCB2, TCEAL8, SGO2, SLC10A7, DEPDC1, TGIF2-RAB5IF, EMB, SQLE, FGF13, IBTK, MLLT3, MIER1, PSMC1P5, RP11-407N17.3, SCD, NXT2, TMEM106B, TSPAN8,
PJA2, USP1, DNAJC10, ESRRG, SCYL2, ELL2, AC012314.1, MSANTD3-TMEFF1, DNAJB14, GALNT7, MIA3, TCEAL9, GS1-114I9.3, NT5DC1, DHFRP1, RPL12P16, GMFB, AP3S1, IDI1, PRXL2A, CCDC186, ARFIP1, RB1, BROX, TRGJP,
NAA15, SHOC2, AC012314.4, STAT1, TSLIG3B, PRPF40A, SYNJ2BP, RP11-572P18.1, AC010970.2, SOX5, MTND1P23, VPS36, ZNF138, STARD4, OR2C3, PPIP5K2, CWF19L2, CD164, STXBP3, CETN3, SSB, RP11-193F5.4, TAF1D, RPS28P7, KCTD9,
RAB27B, CTC-451P13.1, HMMR, CBX3, ERBIN, EIF2A, CCNG1, SYNCRIP, NBN, PIK3C2A, APOH, FAM135A, CYCS, ZNF680, PIGY, EIF3J, PPIG, TMEM87B, WDR72, CUL5, CEP290, AKAP9, GCSHP5, RPAP3, ERGIC2,
RPS26P8, AC012314.6, RP11-903H12.5, CD2AP, PTP4A1, RGPD6, LUC7L3, UACA, PHF14, ESF1, VAMP7, RP11-563H6.1, BCLAF1, RCAN2, RSL1D1, ODR4, MT-ND3, CENPE, RPL41P2, CUL4B, USP15, GCC2, AP000769.1, PBLD, SKA2
